# CRCGN016_MCF10A.TP53.M_24H:F22

Organism: Homo sapiens
Source: Harmonizome dataset Carcinogenome Chemical Perturbation Carcinogenicity Signatures
Set type: small molecule perturbation
Association: gene-small molecule perturbation associations by differential expression of gene following small molecule perturbation
Measurement: gene expression by L1000 assay

2-methylaniline 100.61 um perturbation at 24 h in MCF10A.TP53.M (Carcinogenome)

Increased expression (8):
ABCB6, IDE, ACAA1, MAP7, EDEM1, TMEM50A, FAIM, PRKCH

Decreased expression (12):
- CCNB1 (cyclin B1)
- IARS2 (isoleucyl-tRNA synthetase 2, mitochondrial)
- MRPS16 (mitochondrial ribosomal protein S16)
- MT2A (metallothionein 2A)
- PSMD2 (proteasome 26S subunit ubiquitin receptor, non-ATPase 2)
- MT1X (metallothionein 1X)
- HMG20B (high mobility group 20B)
- GOLT1B (golgi transport 1B)
- PCNA (proliferating cell nuclear antigen)
- POLR2H (RNA polymerase II, I and III subunit H)
- SLC7A5 (solute carrier family 7 member 5)
- HMGCR (3-hydroxy-3-methylglutaryl-CoA reductase)
